Organism: Homo sapiens
Source: Harmonizome dataset LINCS L1000 CMAP Signatures of Differentially Expressed Genes for Small Molecules
Set type: small molecule perturbation
Association: gene-small molecule associations by differential expression of gene following small molecule perturbation
Measurement: gene expression by L1000 assay

Increased expression (43):
- FRY (FRY microtubule binding protein)
- NFE2 (nuclear factor, erythroid 2)
- PRSS3 (serine protease 3)
- SFRP1 (secreted frizzled related protein 1)
- MXRA5 (matrix remodeling associated 5)
- RBP1 (retinol binding protein 1)
- SERPING1 (serpin family G member 1)
- KRT18 (keratin 18)
- NOTCH1 (notch receptor 1)
- MEIS2 (Meis homeobox 2)
- SLC16A1 (solute carrier family 16 member 1)
- ABAT (4-aminobutyrate aminotransferase)
- LAMP5 (lysosome associated membrane protein 5)
- PLAU (plasminogen activator, urokinase)
- TYMP (thymidine phosphorylase)
- MAOA (monoamine oxidase A)
- SLC75A1 (solute carrier family 75 member 1)
- SERPINB2 (serpin family B member 2)
- H2BC8 (H2B clustered histone 8)
- COLEC12 (collectin subfamily member 12)
- TNFSF10 (TNF superfamily member 10)
- TMT1A (thiol methyltransferase 1A)
- FBN2 (fibrillin 2)
- PRAME (PRAME nuclear receptor transcriptional regulator)
- FST (follistatin)
- IGL (immunoglobulin lambda locus)
- WT1 (WT1 transcription factor)
- TIMM22 (translocase of inner mitochondrial membrane 22)
- KRT7 (keratin 7)
- IL1RN (interleukin 1 receptor antagonist)
- BCHE (butyrylcholinesterase)
- KRT19 (keratin 19)
- LCP1 (lymphocyte cytosolic protein 1)
- MCOLN1 (mucolipin TRP cation channel 1)
- PLCB1 (phospholipase C beta 1)
- CRABP2 (cellular retinoic acid binding protein 2)
- 1060P11.3
- ADAMTS1 (ADAM metallopeptidase with thrombospondin type 1 motif 1)
- DHRS2 (dehydrogenase/reductase 2)
- ATP1B1 (ATPase Na+/K+ transporting subunit beta 1)
- PDZK1IP1 (PDZK1 interacting protein 1)
- IL17RB (interleukin 17 receptor B)
- COL4A5 (collagen type IV alpha 5 chain)

Decreased expression (65):
AKR1C1, AKR1C2, ALCAM, ALDH5A1, ASNS, ATP6V0B, C6orf62, CAV1, CAV2, CCNG1, CD24, CDKN1B, CEACAM5, CHMP4A, CLU, CNN3, CRK, CSRP2, CX3CR1, DAB2, DKK3, DLD, DMAC2L, DNAJC15, EBNA1BP2,
EDIL3, ELP1, EPB41L2, FGFR1, FSCN1, GPRC5B, H2AC6, HBB, HSP90B1, IARS1, KDELR2, KHDRBS3, KRT15, LOXL1, MARCKS, MET, MMP3, MTHFD2, NEBL, NEFH, OSBPL9, PCNA, PDLIM1, PLAAT3, PSMG1,
RAB40B, RAPGEF2, RCAN1, RETREG1, RPS11, SCUBE2, SLC7A5, STOM, SYBU, TGFBR2, TRAM1, TRIM22, TSPYL5, TXNDC9, YME1L1

Gene set: BRD-K09602097_-666_SKB_24.0_h_10.0_um
